Set: CPC009 HA1E 6H-BRD-K51443908-10.0
Species: Homo sapiens
Database: Enrichr library LINCS L1000 Chem Pert
Set type: genes differentially expressed after treatment with a drug or compound
Resource: https://clue.io/

Up-regulated or higher (54):
ADH5 ALG12 APBB2 ARIH1 ARRB2 ATP6V0C ATXN2L BFSP1 BMP10 C1orf54 C2CD5 C5 CBLL1 CD207 CD3G CD80 CEP131 CEP72 CFAP68 CIB2 CLCNKB CLDN15 CLN8 CTBP2 CYP51A1
EDA EPOR ERG FKBP1A GYS1 HCFC2 HCG4 HNRNPDL HS3ST1 HSD17B11 LMO4 LRRC15 NALF2 PLXNA1 PPP1R14B PTK2B PWP1 RGS5 RRP1B SESN1 SIKE1 SLC14A2 SMNDC1 SNCA SOX11
TSKU VCAN ZNF512B ZNF821

Down-regulated or lower (29):
ANKRA2 GP2 CRB1 FOXG1 STAT3 CDC14B ENOPH1 ATRX BBIP1 NRG1 CDC16 SQOR KCNF1 CTTN AASS ATP1B1 ABHD2 IL16 BBS4 ADRA1A IKBKE ENDOU MAPKAPK2 DAXX BNC2
ENPP1 CAPG CCND3 OR2W1
